Organism: Homo sapiens
Source: Harmonizome dataset LINCS L1000 CMAP CRISPR Knockout Consensus Signatures
Set type: gene perturbation
Association: gene-gene associations by differential expression of gene A following perturbation of gene B
Measurement: gene expression by L1000 assay

Increased expression (249):
PEG10, GPX3, KRT19, TPSAB1, KRT18, ALDH1A1, CHIC2, VTCN1, SLC38A1, NEAT1, KRT7, PAN2, LYN, GNA11, AKR1C3, STK26, IGFBP5, ACSL3, SH3TC1, SSBP2, NXN, DYNLL1, GOLGA8A, FHL1, MGP,
ALB, KCNJ16, PXDC1, KRT8, SGCE, PLXNB2, SPOCK1, ABAT, SKIC2, MIR22HG, PCP4, MINK1, KCNAB1, FIS1, ID1, SCD, CD9, ANKRD36, ABCC1, TGFB1, CADM1, FTH1, PIEZO1, SLC7A7, SCN3A,
GADD45A, NAA40, TM4SF1, TPCN1, AKR1C1, GLS, HSPA1A, H1-2, RPL10, SQLE, REG1A, PDE10A, AEBP1, PRKCZ, ARGLU1, POLR2D, ACSL1, GNG11, TNIK, PLXND1, DEPTOR, BMP2, COBLL1, RAP1GAP2, MEIS2,
CERK, PLA2G2A, PMM2, FRY, ID3, DGKD, ZBED2, MTCL1, SUN1, ARHGEF7, TAX1BP3, PILRB, GALNT3, SCGN, USP3, NAV2, APOB, AKAP9, PLAAT3, AKR1C2, CXCL9, MAOA, CAPN1, HHEX, SC5D,
EFHC1, AGAP1, PCK1, CDK5RAP3, PLOD2, PGGHG, CD40, CUX1, ZBTB18, TNS3, G6PD, SMURF2, HIC2, BAZ2A, KLF9, SNAP25, LSS, PAFAH1B1, MTMR1, IFT122, TJP2, UPF3A, NCAM1, SMAD7, INPP5A,
SFRP1, PSMF1, WTAP, WDR19, GPNMB, MMP2, CHKA, DDX3X, GCNT3, PRKCI, CDK11A, PPARG, MT1M, ZZEF1, CASD1, COL9A2, CUL3, PHACTR2, ANGPT1, ENTREP1, CTSZ, FIP1L1, VAMP8, TRIB3, ADAMDEC1,
FAM117A, ATG4B, HLA-DMB, IPO13, PLXNA2, CDC42EP3, ARHGAP29, SMARCC2, RAPGEF3, GUCY1A1, CCN2, PLEKHM1, EFNB2, SOHLH2, COL4A3, RHOBTB3, DEPP1, HK2, GAREM1, RNF128, TULP4, APOD, RNF115, SLC29A1, XIC,
SLCO4A1, SGSM2, PLIN2, ITGAV, FUCA1, PLK2, F5, ADIRF, NBEA, CYP1B1, TSPAN7, CROCCP2, AGR2, TARDBP, EML3, RBCK1, SBF1, UGDH, FUT9, RIN2, FADS3, PI4KA, ADAM9, PNN, SAMD4A,
LOC283683, HSPG2, ARNT2, TENT4A, ROCK2, UBR4, LGR4, ARID1A, CSGALNACT1, NOTCH2NLA, JAG1, DGCR8, MYH11, HMGCS1, TGFBI, SMG7, FABP4, ATG101, ASAP2, SIK1, TRIO, SAFB2, CREB3L2, SORBS2, HMGCS2,
STAG3, APOH, MAN2C1, SIRT7, PDGFC, SPRED2, ZEB1, EOLA2, PARP12, FGFR3, CNN3, PSME4, GABRE, ELF4, IGHMBP2, GLA, MUC1, MAPK6, PROM1, TACC2, DPY19L2P2, BRD4, TPP2, ZFP36L2

Decreased expression (250):
S100A7, IFITM1, CSTA, STAT3, KRT1, SELL, HBB, GPM6B, PLIN3, CHAC1, LSM5, COL3A1, IFI27, NELL2, TYRP1, CEACAM5, LAMP3, SERPINB4, SLC39A8, S100A9, HOPX, AQP3, HAL, PPBP, LMO2,
SPINK5, ANXA6, LY6D, EGR2, BPHL, ADO, KRT2, SERPINB3, LORICRIN, AKAP7, POPDC3, SERPINB9, IFITM3, RPL36, CLEC11A, ARID4A, SELENOP, TFPI, PRDX2, S100A8, DDX11, MMP12, WNT5A, MSX1, TMEM45A,
IFITM2, GYPC, RPS4Y1, DAXX, HOXB7, CRK, ARG1, GAS1, NDN, CX3CR1, IGFBP2, CALML3, SORD, SERPINB5, SET, HLA-DRA, DEFB1, IGF1, TSPAN3, PLGRKT, MMP10, SMARCD2, RHOH, SRPX, CYTIP,
PSMB8, LGALS3BP, CD99, CST7, HLA-B, EIF4EBP1, DSG1, TNFAIP6, KLK8, LAPTM4B, PTGES, PDE4B, SLC35A5, KDSR, PSAT1, DNAJA3, LTBP1, KRT5, CXCL14, IFIT3, BCL11B, KRT10, SLAMF7, CALML5, HSDL2,
SRPX2, ESR1, IMPDH2, SEL1L3, CCNG1, CPS1, OLFM1, EIF1AY, S100A12, HLA-F, FSTL1, EDF1, EEF1A2, OXA1L, HCP5, CA2, OAS1, IFIT1, OGFOD1, NRBF2, B3GNT1, IFIT5, ITK, SEMA4C, GLTP,
FGFR1, CARHSP1, PRKCQ, HLA-DRB1, GATC, SELENBP1, IL7R, CYP4B1, PPID, GM2A, HSPA13, PRF1, CD200, PIGP, EGR3, SPARC, PAPPA, XPO7, KCNE4, NDUFA7, CFI, CD93, OAS3, PHACTR4, SPRR1B,
HEATR1, PDLIM2, RFC2, CSPG5, CH25H, TMEM158, NSG1, RNF39, PCOLCE, NDC1, RUNX3, ASH2L, KLHL27, PRSS21, BCHE, ALDH5A1, ATP1A1, JPT1, ERLIN2, HLA-DPA1, HBD, CCR7, PI3, OASL, ALDH1A2,
MED6, SAP18, MRPS16, KLK13, NRN1, NQO2, SAMHD1, HSD11B1, IER3IP1, AQP9, RNASEH2A, ATP5PD, FKTN, TNFSF10, RBBP4, GBP1, TCN1, HLA-C, CCND1, SFTPC, DSC1, SRGN, TWF2, KLRB1, PEBP1,
ALDH1A3, CTTN, COX4I1, ITM2A, BEX3, SLC22A4, ALOX5AP, NDUFC1, IL10RB, CD53, MAP2K6, TMED9, CSTB, NES, NUCKS1, DNAJC12, MAGT1, F2R, OXTR, BHLHE41, HERPUD1, SDC1, TPBG, EIF3I, LSM1,
KRT13, RPP40, SERPINE2, KLK6, ELAVL1, CYP2B6, FCGR3B, PTPRZ1, FBXO11, CD81, GCA, SPRR1A, STOM, DSG3, SLPI, FAR2, AK4, ATG3, DEFB4A, SHCBP1, ZW10, MNDA, DDB2, NVL, COL6A3

Gene list: CCR2
chemokine (C-C motif) receptor 2. This gene encodes two isoforms of a receptor for monocyte chemoattractant protein-1, a chemokine which specifically mediates monocyte chemotaxis. Monocyte chemoattractant protein-1 is involved in monocyte infiltration in inflammatory diseases such as rheumatoid arthritis as well as in the inflammatory response against tumors. The receptors encoded by this gene mediate agonist-dependent calcium mobilization and inhibition of adenylyl cyclase. This gene is located in the chemokine receptor gene cluster region. Two alternatively spliced transcript variants are expressed by the gene. [provided by RefSeq, Mar 2009] (NCBI Entrez Gene Database, 729230)
Link: https://ncbi.nlm.nih.gov/gene/729230
